alfadolone-6506
Homo sapiens, Harmonizome dataset CMAP Signatures of Differentially Expressed Genes for Small Molecules

Set type: small molecule perturbation
Association: gene-small molecule associations by differential expression of gene following small molecule perturbation
Measurement: gene expression by microarray

Increased expression (98):
- SLC24A3 (solute carrier family 24 member 3)
- TRIM2 (tripartite motif containing 2)
- LDLR (low density lipoprotein receptor)
- GNG7 (G protein subunit gamma 7)
- CYTH1 (cytohesin 1)
- MR1 (major histocompatibility complex, class I-related)
- RFPL1 (ret finger protein like 1)
- SLC5A2 (solute carrier family 5 member 2)
- AGMAT (agmatinase (putative))
- RPL35A (ribosomal protein L35a)
- CYTH4 (cytohesin 4)
- MCOLN1 (mucolipin TRP cation channel 1)
- MMP13 (matrix metallopeptidase 13)
- TLK1 (tousled like kinase 1)
- IFT27 (intraflagellar transport 27)
- INSIG1 (insulin induced gene 1)
- GIT2 (GIT ArfGAP 2)
- SRSF1 (serine and arginine rich splicing factor 1)
- CMAHP (cytidine monophospho-N-acetylneuraminic acid hydroxylase, pseudogene)
- LARP7 (La ribonucleoprotein 7, transcriptional regulator)
- SLC7A1 (solute carrier family 7 member 1)
- CHRM3 (cholinergic receptor muscarinic 3)
- ZNF318 (zinc finger protein 318)
- SPTBN1 (spectrin beta, non-erythrocytic 1)
- FCN2 (ficolin 2)
- LINC01587 (long independently transcribed non-coding RNA 1587)
- C1orf159 (chromosome 1 open reading frame 159)
- OR2B6 (olfactory receptor family 2 subfamily B member 6)
- CSPP1 (centrosome and spindle pole associated protein 1)
- RUNX1 (RUNX family transcription factor 1)
- KCNN1 (potassium calcium-activated channel subfamily N member 1)
- MAX (MYC associated transcriptional regulator X)
- NSUN6 (NOP2/Sun RNA methyltransferase 6)
- DOK4 (docking protein 4)
- DNAJA4 (DnaJ heat shock protein family (Hsp40) member A4)
- ATG16L1 (autophagy related 16 like 1)
- MX1 (MX dynamin like GTPase 1)
- CD80 (CD80 molecule)
- PLAUR (plasminogen activator, urokinase receptor)
- FAAP24 (FA core complex associated protein 24)
- ALDOB (aldolase, fructose-bisphosphate B)
- ASAP3 (ArfGAP with SH3 domain, ankyrin repeat and PH domain 3)
- HES2 (hes family bHLH transcription factor 2)
- PIDD1 (p53-induced death domain protein 1)
- CD8A (CD8 subunit alpha)
- DNAJC4 (DnaJ heat shock protein family (Hsp40) member C4)
- SLC44A1 (solute carrier family 44 member 1)
- LAT2 (linker for activation of T cells family member 2)
- KMT5A (lysine methyltransferase 5A)
- HMGCS1 (3-hydroxy-3-methylglutaryl-CoA synthase 1)
- CAMK2G (calcium/calmodulin dependent protein kinase II gamma)
- ADCY10 (adenylate cyclase 10)
- GLUL (glutamate-ammonia ligase)
- PDE5A (phosphodiesterase 5A)
- REPS1 (RALBP1 associated Eps domain containing 1)
- FKRP (fukutin related protein)
- SPDEF (SAM pointed domain containing ETS transcription factor)
- REM1 (RRAD and GEM like GTPase 1)
- TBC1D22B (TBC1 domain family member 22B)
- DGAT1 (diacylglycerol O-acyltransferase 1)
- CDH11 (cadherin 11)
- ELAVL3 (ELAV like RNA binding protein 3)
- FBXW7 (F-box and WD repeat domain containing 7)
- OPLAH (5-oxoprolinase, ATP-hydrolysing)
- ASPHD1 (aspartate beta-hydroxylase domain containing 1)
- SEMA4G (semaphorin 4G)
- NOD2 (nucleotide binding oligomerization domain containing 2)
- BMP1 (bone morphogenetic protein 1)
- GREB1 (growth regulating estrogen receptor binding 1)
- IGHMBP2 (immunoglobulin mu DNA binding protein 2)
- SRPK2 (SRSF protein kinase 2)
- CARTPT (CART prepropeptide)
- ZNF34 (zinc finger protein 34)
- KRIT1 (KRIT1 ankyrin repeat containing)
- PTX3 (pentraxin 3)
- LIN7A (lin-7 cell polarity scaffold A)
- ZNF639 (zinc finger protein 639)
- MMP11 (matrix metallopeptidase 11)
- VPS37A (VPS37A subunit of ESCRT-I)
- LPIN1 (lipin 1)
- RUSC2 (RUN and SH3 domain containing 2)
- PPP2R5B (protein phosphatase 2 regulatory subunit B'beta)
- TBC1D19 (TBC1 domain family member 19)
- BRF1 (BRF1 general transcription factor IIIB subunit)
- NBL1 (NBL1, DAN family BMP antagonist)
- CLDN17 (claudin 17)
- TRBC1 (T cell receptor beta constant 1)
- NR5A2 (nuclear receptor subfamily 5 group A member 2)
- PTCRA (pre T cell antigen receptor alpha)
- ARID5A (AT-rich interaction domain 5A)
- HCAR3 (hydroxycarboxylic acid receptor 3)
- DVL3 (dishevelled segment polarity protein 3)
- PLK3 (polo like kinase 3)
- TCN1 (transcobalamin 1)
- FLJ22184
- CBFA2T2 (CBFA2/RUNX1 partner transcriptional co-repressor 2)
- USB1 (U6 snRNA biogenesis phosphodiesterase 1)
- THAP3 (THAP domain containing 3)

Decreased expression (99):
- DYRK3 (dual specificity tyrosine phosphorylation regulated kinase 3)
- TMC5 (transmembrane channel like 5)
- VPS33A (VPS33A core subunit of CORVET and HOPS complexes)
- NIPAL2 (NIPA like domain containing 2)
- H1-5 (H1.5 linker histone, cluster member)
- FOSL1 (FOS like 1, AP-1 transcription factor subunit)
- TCHH (trichohyalin)
- PRICKLE3 (prickle planar cell polarity protein 3)
- ARHGEF26 (Rho guanine nucleotide exchange factor 26)
- RAB27B (RAB27B, member RAS oncogene family)
- SAYSD1 (SAYSVFN motif domain containing 1)
- CDON (cell adhesion associated, oncogene regulated)
- APLP1 (amyloid beta precursor like protein 1)
- MAGI1 (membrane associated guanylate kinase, WW and PDZ domain containing 1)
- LOC729164
- CEL (carboxyl ester lipase)
- C8ORF60
- PRF1 (perforin 1)
- USP27X (ubiquitin specific peptidase 27 X-linked)
- CFD (complement factor D)
- TSPAN2 (tetraspanin 2)
- CST6 (cystatin E/M)
- LYRM9 (LYR motif containing 9)
- PIGL (phosphatidylinositol glycan anchor biosynthesis class L)
- PODXL2 (podocalyxin like 2)
- H4C6 (H4 clustered histone 6)
- H4C1 (H4 clustered histone 1)
- NALF1 (NALCN channel auxiliary factor 1)
- FGL1 (fibrinogen like 1)
- VLDLR (very low density lipoprotein receptor)
- LZTS3 (leucine zipper tumor suppressor family member 3)
- ZNF446 (zinc finger protein 446)
- METTL16 (methyltransferase 16, RNA N6-adenosine)
- C9orf40 (chromosome 9 open reading frame 40)
- PADI1 (peptidyl arginine deiminase 1)
- PLAT (plasminogen activator, tissue type)
- PCID2 (PCI domain containing 2)
- C5AR2 (complement C5a receptor 2)
- LENEP (lens epithelial protein)
- TMEM51 (transmembrane protein 51)
- MGC12488
- ZNF394 (zinc finger protein 394)
- ASH1L (ASH1 like histone lysine methyltransferase)
- PLEKHO2 (pleckstrin homology domain containing O2)
- KIFAP3 (kinesin associated protein 3)
- CLSPN (claspin)
- TWSG1 (twisted gastrulation BMP signaling modulator 1)
- IFT54 (intraflagellar transport 54)
- NUDT18 (nudix hydrolase 18)
- PUS7L (pseudouridine synthase 7 like)
- CDH10 (cadherin 10)
- NLGN1 (neuroligin 1)
- AMPD2 (adenosine monophosphate deaminase 2)
- SFT2D2 (SFT2 domain containing 2)
- CLN6 (CLN6 transmembrane ER protein)
- POLR3D (RNA polymerase III subunit D)
- KBTBD4 (kelch repeat and BTB domain containing 4)
- RNF126P1 (ring finger protein 126 pseudogene 1)
- KLF3 (KLF transcription factor 3)
- GTF3C5 (general transcription factor IIIC subunit 5)
- APOD (apolipoprotein D)
- MED15 (mediator complex subunit 15)
- CNGB3 (cyclic nucleotide gated channel subunit beta 3)
- YJU2B (YJU2 splicing factor homolog B)
- F3 (coagulation factor III, tissue factor)
- DHX38 (DEAH-box helicase 38)
- SMPD2 (sphingomyelin phosphodiesterase 2)
- H1-3 (H1.3 linker histone, cluster member)
- KLHL25 (kelch like family member 25)
- CPAP (centrosome assembly and centriole elongation protein)
- CDK3 (cyclin dependent kinase 3)
- CCDC69 (coiled-coil domain containing 69)
- ENTPD7 (ectonucleoside triphosphate diphosphohydrolase 7)
- MBTPS2 (membrane bound transcription factor peptidase, site 2)
- MTHFSD (methenyltetrahydrofolate synthetase domain containing)
- SLC25A28 (solute carrier family 25 member 28)
- MACF1 (microtubule actin crosslinking factor 1)
- SEMA4D (semaphorin 4D)
- P2RX4 (purinergic receptor P2X 4)
- CRYBG3 (crystallin beta-gamma domain containing 3)
- COX6A2 (cytochrome c oxidase subunit 6A2)
- HOXA4 (homeobox A4)
- MFAP2 (microfibril associated protein 2)
- SYNC (syncoilin, intermediate filament protein)
- OLFML2A (olfactomedin like 2A)
- DOC2A (double C2 domain alpha)
- H1-4 (H1.4 linker histone, cluster member)
- SLC25A23 (solute carrier family 25 member 23)
- KDM5C (lysine demethylase 5C)
- KDM8 (lysine demethylase 8 (putative))
- NECAP2 (NECAP endocytosis associated 2)
- CEP85 (centrosomal protein 85)
- WWC2 (WW and C2 domain containing 2)
- CD151 (CD151 molecule (Raph blood group))
- CYP2J2 (cytochrome P450 family 2 subfamily J member 2)
- MAP3K1 (mitogen-activated protein kinase kinase kinase 1)
- NACA2 (nascent polypeptide associated complex subunit alpha 2)
- CACNA2D2 (calcium voltage-gated channel auxiliary subunit alpha2delta 2)
- GATA4 (GATA binding protein 4)
